CPC017 MCF7 24H-digitoxin-10.0
Homo sapiens, Enrichr library LINCS L1000 Chem Pert

Set type: genes differentially expressed after treatment with a drug or compound
Resource: https://clue.io/

Up-regulated or higher (268):
AASS, ABRAXAS2, ACAN, ACAP1, ADAM23, ADCYAP1, ADGRA3, ALAD, ALDH3A2, ALG3, AMDHD2, AMPD1, ANAPC5, ANGPTL2, ANKRD10, ANKRD17, ANKRD6, ANXA4, AOC1, APOO, AQP1, ARHGAP28, ARRB2, ATN1, ATP10B,
ATP1B2, ATP2B1, ATPAF2, ATXN10, BAHCC1, BAP1, BBX, BCKDK, BCL10, BDH2, BRCC3, BTD, BTN2A2, BUB1, C1orf116, C1QA, CA14, CACNA1B, CACNA1C, CACNA1D, CALCOCO1, CALD1, CALU, CAPN10, CASP10,
CCDC6, CCL13, CCL16, CCL25, CCNC, CCND2, CD44, CD55, CD59, CD99, CDC5L, CDH15, CDK13, CDKN2A, CDKN2D, CDX2, CELA2A, CELP, CENPF, CEP104, CETN1, CFH, CHD8, CHEK1, CHI3L1,
CHML, CIAO3, CILP, CLASRP, CLCN7, CLDN7, CLTB, CMC2, CNOT2, COL1A1, COL6A1, COQ8B, COX7C, CPB2, CPEB3, CPLX2, CRABP1, CRCP, CRHR1, CRKL, CSF3R, CSNK2A1, CSTF2T, CTAGE11P, CTBP1,
CTDSPL, CTNNA2, CUL9, CWH43, CXCL10, CXCL13, CYLD, CYP46A1, DCLRE1C, DCN, DCTN2, DDX28, DEGS1, DKK3, DLG1, DMTF1, DNAAF2, DPEP1, DPM2, DR1, DSTN, DTNA, DYRK2, DYSF, E2F3,
ECH1, EDEM3, EGF, EGFR, EI24, ELAC2, ELF5, EPS8L1, ERBB3, ERBIN, ERLIN1, F8, FAAP100, FAM13B, FAM168B, FAM174C, FAM234B, FBXL12, FBXW10B, FGF5, FGF6, FLJ42627, FOSL2, FOXF1, FOXO1,
FRY, GABRA3, GABRB2, GALNS, GALNT2, GCFC2, GCNT2, GFAP, GGT5, GJD2, GLUD1, GNS, GPN3, GPR107, GRK3, GSTT2, GTSE1, GUCA1B, H2BC4, H3-3B, HADH, HAUS5, HAVCR1, HBB, HCFC2,
HDHD5, HEATR1, HFE, HGD, HIGD1B, HIGD2A, HIPK3, HIRA, HIVEP3, HNF4A, HNF4G, HOXA1, HTATSF1, HTR3B, IL13RA1, IL1RN, INKA2, ISOC1, ITCH, ITGA2B, ITGAX, ITGB1, JPT2, JUN, KANSL2,
KLHL21, L1CAM, LDB3, LMF2, LPIN1, MAP2K5, MATR3, MPIG6B, MYOZ2, NABP1, NARS2, NPR2, NRXN3, NUP93, NUSAP1, OXSR1, PARP8, PGRMC1, PKP3, PLPBP, PLSCR3, PNP, POU5F1P4, PPARD, PPP1CC,
PPP2R5B, PPP2R5C, PRAF2, PRKAG2, PRMT2IP, PSMA2, PSMA7, PSME2, PTGES, PTMA, PWP1, RAD50, REG1CP, RGL2, RGS12, RNF19B, RPL23AP32, RTCB, SERPINB2, SETD3, SLC35A1, SPR, SSBP2, SUB1, SYK,
TACR1, TAF1A, TBC1D1, TBC1D9B, TCL6, TKFC, TLCD3A, TNPO2, TRDN, UBE2J1, UTP14A, VWA7, WASF3, WASHC5, XPNPEP1, ZBTB35, ZC3H7B, ZNF16

Down-regulated or lower (293):
AARS1, AASDHPPT, ABCC6, ABCC8, ABHD2, ABHD6, ACAN, ACTG1, ACTL7A, ADAMTS6, ADI1, ADNP2, ADSL, AFF1, AFM, AGER, AKR1C1, AKR1D1, ALDH9A1, ALDOA, ALG12, ALG8, ALPK3, AMH, ANAPC5,
ANK1, ANXA2P3, APBB2, ARAP2, ARHGAP11A, ARNT, ARNT2, ARPC5, ARSD, ASMT, ASRGL1, ASTN1, ATP2B2, ATP5PD, ATP6V1D, ATRX, B3GALT1, BAIAP3, BCAP29, BCL6, BCLAF1, BIN3, BLMH, BLNK, BLOC1S1,
BLVRA, BMAL1, BNC2, BNIP3L, BTF3P11, C6, CACNB2, CADM3, CALCRL, CALM3, CANT1, CAPZB, CASP10, CBLL1, CCHCR1, CCL5, CCN1, CCNB2, CCT5, CD24, CD33, CD4, CD44, CD7, CD80,
CD93, CDC27, CDH19, CDH6, CDK13, CDK7, CDK8, CDK9, CDKL3, CDY1, CEBPA, CENPC, CEP135, CEP57, CEP97, CETN3, CHAD, CHD3, CIB2, CLCN3, CLDN18, CLEC1B, CLEC5A, CLOCK, CLTB,
COL19A1, COPB2, COX8A, CPA4, CPOX, CRY1, CRYBB1, CRYGB, CRYGC, CSTF1, CTNNA1, CTSD, CTSE, CTSS, CXCR1, CYLD, CYP2E1, CYP2W1, DAPK1, DBP, DCAF6, DCC, DDX47, DDX6, DMPK,
DNAI1, DNAJB2, DOCK6, DOCK9, DPH5, DSP, DST, EDNRB, EFCAB14, EIF1, EIF3H, EIF3K, ELAVL1, ELAVL4, ELK4, EML3, EMP1, ERLIN2, ETAA1, ETFB, EVA1B, EYA2, FAM135A, FAM76A, FANCA,
FASTKD2, FAT2, FBXO11, FBXO9, FCGR2C, FERMT2, FHL1, FLJ11292, FLJ13224, FLJ21369, FLT1, FMO6P, FN1, FOXG1, FOXJ1, FPGT, FPR1, FRMPD1, FST, FXR1, FZD4, FZR1, GABBR2, GABPB1-IT1, GABRP,
GALNT10, GALR3, GAPDH, GAS2L1, GCH1, GFI1, GFPT1, GGA2, GH1, GLCE, GNPAT, GPD2, GPR161, GPR21, GRB14, GRID2, GSDMD, GTPBP1, GUF1, GUK1, GYPA, GYPB, H2BC8, HADHA, HAND2,
HAO1, HBQ1, HESX1, HFE, HNRNPH1, HNRNPH2, HNRNPL, HPN, HS2ST1, HS3ST3A1, HSF1, HSPA1A, IDH2, IFT122, IGSF3, IHH, IL17RC, IL6, IL6ST, IPO13, ITGA7, ITSN2, JMJD7, JUN, KCND3,
LHX1, LPGAT1, LRP10, LRRC41, MAP4K4, METTL4, MGRN1, MNAT1, MOG, MYDGF, NALF2, NHLRC2, NOC2L, NPEPL1, NR4A3, NRAS, NRIP1, NSUN5, NT5DC2, NUBP2, OR1D2, OXSM, P2RY13, PAICS, PAK6,
PCLAF, PECR, PIGB, PIK3C2B, PLSCR1, PMS2P1, POP4, PPP1R14B, PRDX3, PROS1, PSG3, PSMB10, REEP4, RERGL, RIGI, RPA1, RPAP1, RPS6, RPS6KA1, RREB1, SHB, SHLD2, SKIC2, SKIC8, SLF2,
SMNDC1, SPINK2, STXBP2, TACC2, TAP1, TAT, TBC1D31, TIAM1, TIMCC, TMEM242, TRAPPC6A, TRIB1, TRIM2, USP14, UTP25, VIPAS39, XPNPEP3, ZNF586
